# AXIN1

Organism: Homo sapiens
Source: Harmonizome dataset LINCS L1000 CMAP CRISPR Knockout Consensus Signatures
Set type: gene perturbation
Association: gene-gene associations by differential expression of gene A following perturbation of gene B
Measurement: gene expression by L1000 assay

axin 1. This gene encodes a cytoplasmic protein which contains a regulation of G-protein signaling (RGS) domain and a dishevelled and axin (DIX) domain. The encoded protein interacts with adenomatosis polyposis coli, catenin beta-1, glycogen synthase kinase 3 beta, protein phosphate 2, and itself. This protein functions as a negative regulator of the wingless-type MMTV integration site family, member 1 (WNT) signaling pathway and can induce apoptosis. The crystal structure of a portion of this protein, alone and in a complex with other proteins, has been resolved. Mutations in this gene have been associated with hepatocellular carcinoma, hepatoblastomas, ovarian endometriod adenocarcinomas, and medullablastomas. Two transcript variants encoding distinct isoforms have been identified for this gene. [provided by RefSeq, Dec 2010] (NCBI Entrez Gene Database, 8312)

Increased expression (250):
LTF, RGCC, CPA3, CRABP2, ARID4A, EREG, GOLT1B, SPON1, CLU, RNASE1, FABP4, GPRC5B, CD36, ASNS, VWF, TNNT1, KRT18, FIS1, ARHGEF3, RHOB, SAMSN1, EFNB2, CDC42EP3, NLRP2, AZGP1,
PDP1, LXN, ACP5, RNF167, XIC, SLC25A46, C1QA, TUBB6, PSMD10, TGM2, TAF15, SERPINB9, CA2, IDO1, IGFBP2, SLC5A6, LAMP3, LRRC17, SLC25A4, PEA15, KLK6, MDK, CXCL13, PDZD2, GPR137B,
MLF1, MAMLD1, GIMAP6, CYBRD1, MED21, CCNB1IP1, MSMB, LAPTM4B, ZBED2, CHI3L1, RRM2, MLPH, ADIRF, SST, DNAJA3, PRIM1, GBP1, HOXB2, SLC7A5, CENPU, LYPD1, KLK5, GUCY1A1, AKAP12, FABP6,
HMMR, PDAP1, PHGDH, BTG3, STEAP1, RAD23B, ASS1, CRISPLD2, PAGE4, TARP, BBOX1, NTAQ1, HDGFL3, IFRD2, ATP6V1C1, CDH5, HPRT1, STMN1, SMURF2, CDKN3, GEMIN6, SNX10, PLAT, HILPDA, GALNT14,
AQP1, AADAC, MRPL40, RNASE6, FOLR1, PDE4B, EMX2, TTK, TPM2, ENPP2, APOBEC3G, PLK2, DRC9, TYW2, HOOK2, MSMO1, EGFL6, PALMD, PCK1, RGS1, CAV2, PTBP3, PRPS1, CD69, GGH,
KLF9, RAB13, ATAD2, GPC4, MLF2, ZNF395, ABHD6, DNM1L, MAGED1, PLAAT1, GIMAP4, SELENOP, NDUFA8, GMPR, PRPF4, MOSPD1, FOSL2, VAMP7, MS4A4A, MAGEH1, CCNA2, TIMM9, BHLHE41, ARPP19, TNFAIP8,
SORT1, CEP15, DEPDC1, KLK8, ITCH, CETN2, SCGB1A1, NUSAP1, EMCN, CSRP2, PSMG1, CPB1, BIK, JCHAIN, GPR65, SLAMF7, FAM111A, CLEC2D, ALDH3B2, M6PR, ATP6V1G1, MELK, ALDH1A3, ESM1, BMP4,
CXCL10, CD52, TYMS, STOML2, PSMF1, ESF1, SIRT3, TRIB2, MAGOHB, ERGIC2, TIE1, NXT2, MMP10, ATF7IP, CNN3, BEX4, STOM, CKM, MB, KLHL41, ELP5, CD40, CFI, PSMD12, ENPEP,
AK1, NOC3L, MYL2, RYR1, CD59, HERPUD1, SINHCAF, UTP14A, SGCB, DMAC2L, RC3H2, NUCB2, WT1, CLDN10, BIRC5, SMC6, ADA, CDC42, RFC4, RECQL, SNRPB, DGLUCY, RACGAP1, NPY, AGO3,
TIPIN, TPSAB1, MYBPC1, QPCT, BMAL2, LMNB1, SPARCL1, CSRP3, MNDA, ENTPD1, RGS2, TAF9B, SMPX, SLC1A1, EAF2, PPID, MAPKAP1, AREG, EFCAB11, MCTS1, EXT1, KRT7, ETNK1, NDC80, MCM6

Decreased expression (250):
GPX2, LEFTY1, AQP3, FCGBP, CEACAM5, SPINK1, UGDH, CIAPIN1, AKR1B10, AXIN1, AKR1C1, WASHC4, MUC4, AKR1C3, AKR1C2, APOD, CXCL8, LYN, LSM5, H2AZ2, CA12, PSD3, CYBA, PERP, TSPAN8,
LAMP5, PDGFRA, S100P, IGF2BP3, HOXC6, TGFBR3, HS2ST1, NOTCH2NLA, LGALS4, CRIP1, TIMM22, IPO13, GOLGA8A, PELI1, KRT20, MAOA, ISG15, CXADR, SFN, PTP4A2, CCL20, INAVA, GLDC, CXCL14, ANK2,
DDX21, PIH1D1, EFNA5, IKBKE, MPDZ, KLHDC8A, HAL, ELF3, DIO1, CTSC, VIL1, SERINC5, PARM1, CCL21, XPO7, LRP4, SLC75A1, OPN3, ABCC3, DKFZP586I1420, HS3ST2, GAPDH, CCNF, SNCA, MMP12,
CDH17, TOX3, MUC13, GDF15, ATP5MG, SLC35D1, SLC20A1, NTRK2, CTNNB1, SERPINB5, TNC, LIPG, BRD2, ARTN, THAP11, FABP1, TENT5A, GPA33, PRB1, H1-10, IL32, LAD1, LPP, FBP1, SSBP2,
QSOX1, ATP1B3, GNA14, LONP2, TRPM4, NT5E, NDRG1, BCHE, HOXC10, ATP10B, NBEAL2, TMPRSS4, PCDH9, STC1, HIPK1, MTARC1, FAM162A, APBA2, CFH, YBX1, DEGS1, CEACAM7, ITM2A, GOLGA8H, TSPO,
FGB, LPAR2, PAPSS2, KRT2, TYMP, PFKL, ZNF217, RNASET2, SNX1, HIP1R, NFKBIA, TMEM43, STS, S100A6, GPM6A, RTN3, TSC22D2, NME4, AZF1, CPS1, UPK1B, ARFGEF1, PKP1, MYH11, LGR4,
MX2, SPRR2B, MKNK2, ADAP1, STK38, SATB2, ABCA1, IL2RG, ANKRD28, FGFBP1, ZNF160, CAB39, EPHB3, MX1, HES1, USP32P2, CYTL1, CALML3, PLOD2, GALC, ITPRID2, CAPN15, KPNA6, FGA, NLGN4X,
RGS16, CMPK1, CLTB, PRB4, CES1, EMP3, SALL2, CLCA4, ANTKMT, SOX10, ADCY1, PTPRZ1, DMD, CPM, TG, SPRR1A, KLC2, MAN1A2, DPY19L1, KDM5D, CD99, STAT1, KCNJ16, TESC, VPS13C,
EIF4G1, GAP43, MUC2, DUOX2, ASPH, RPRD2, MGLL, SEMA5A, ATP8B1, ID1, SNTB2, SRSF6, USP7, NOX1, MZT2A, ROBO1, WFDC1, KYNU, TFCP2L1, PLA2G2D, NR2F2, CD1B, PHF1, SLC17A7, CCL2,
NMNAT2, WNT5A, HMGA1, TMEM183A, TRIM29, CLCA1, BPHL, PRP4K, SLC30A1, ATP2A2, ZC3H12A, KRT13, PLS3, ADCY9, ZC3HAV1, NAV2, RAP1GAP, OAZ1, SPRR1B, DSG3, LAMB1, ABHD14A, FUBP1, TCN1, GAS1

Link: https://ncbi.nlm.nih.gov/gene/8312
